Gene set: PTPRF
Species: Homo sapiens
Database: Harmonizome dataset CM4AI KOLF21J CRISPRi Gene Perturbation Atlas
Description: protein tyrosine phosphatase, receptor type, F. The protein encoded by this gene is a member of the protein tyrosine phosphatase (PTP) family. PTPs are known to be signaling molecules that regulate a variety of cellular processes including cell growth, differentiation, mitotic cycle, and oncogenic transformation. This PTP possesses an extracellular region, a single transmembrane region, and two tandem intracytoplasmic catalytic domains, and thus represents a receptor-type PTP. The extracellular region contains three Ig-like domains, and nine non-Ig like domains similar to that of neural-cell adhesion molecule. This PTP was shown to function in the regulation of epithelial cell-cell contacts at adherents junctions, as well as in the control of beta-catenin signaling. An increased expression level of this protein was found in the insulin-responsive tissue of obese, insulin-resistant individuals, and may contribute to the pathogenesis of insulin resistance. Two alternatively spliced transcript variants of this gene, which encode distinct proteins, have been reported. [provided by RefSeq, Jul 2008] (NCBI Entrez Gene Database, 5792)
Set type: gene perturbation
Association: gene-gene perturbation associations by differential expression of gene A following perturbation of gene B
Measurement: gene expression by RNA-seq

Increased expression (240):
PRKAG2, CD209, PRELP, AKR1C2, UGT1A8, CELA3A, FOXA2, SSTR1, TNFSF15, PDZD9, SLC25A41, SCN2B, ADGRE3, TMEM59L, SLC22A16, NTRK2, SLC6A18, CD96, NYAP2, MYO7B, WDR87, VWA5B2, GPR52, NME8, LRRC56,
MUC5B, UBA7, TTLL2, TMEM89, MPO, PRDM13, ZFAND5, JCHAIN, HMX1, SPACA5, RAMP3, GMFG, BSX, KCNJ5, PAX7, DMRTC1B, SIGLEC9, GPR27, GIMAP4, UNC45B, RFPL2, OTUD6A, RAPSN, DNAH2, SPMIP10,
SMIM41, ALPG, SPATS1, ROPN1B, AVPR1A, CYP21A2, ALX1, PNLIPRP1, MGAM, LOC124900192, GK3, CARMIL3, CIMIP2A, FAM237A, CPNE8-AS1, LIPT2-AS1, H4C12, H3-7, UBE2L5, SPDYE9, VXN, SPATA46, ELOVL3, LELP1, TMPRSS7,
PDE1B, HAPLN2, S1PR1, ANXA13, CKM, DAO, NXPE4, TRIM67, TUBA3E, TNFSF13B, APOBEC4, PIWIL3, MYEOV, CMKLR1, ZNF705D, ZBTB20, HNF1A, GPR132, OR2D2, MPPED1, TSPO2, CDKN2A, OASL, OR3A3, SYNE3,
SERPINB11, FATE1, FAM163A, GML, HPX, HAVCR1, NPFFR1, C11orf16, SLC6A13, DNAH12, EDN3, GRIN1, PMP2, CABP7, GAL3ST2, FNDC1, CTF1, CCL27, AKR1B15, CH25H, NIM1K, MRLN, C2CD4A, NUPR1, ACSS1,
CNGB1, TEX29, SRD5A2, GOLGA8K, GOLGA8S, GOLGA8Q, RIIAD1, EIF4E1B, ART1, CXorf49C, MEPE, ESPNL, SLC31A2, TEX12, ASTL, PRR35, SLC4A1, GPR62, PENK, GSC2, NYX, KCNA2, APOH, DAND5, CAMP,
NTSR2, CROCC2, DUOXA1, LAMB3, TICAM1, PPEF2, RNF224, SHISA3, DNAH1, ZNF648, KCNH6, OXNAD1, SPRN, PDCD1, LRRC31, OR6B1, IL12A, IHH, ABRA, CEACAM20, RANBP1, TRHR, FBXO43, NHLRC3, HMGB1,
TIA1, CFAP161, LILRB3, DENND2B, ORAI3, SMC4, DCAF15, ABCG4, ATG16L2, PHF5A, COX17, TTL, SS18L1, GOSR1, KCTD12, CNGB3, GUCY2F, DUSP13B, RIPK4, ATP6V1C1, AMH, CCDC93, HMGN2, SPCS1, AKT2,
AIG1, ECHS1, COX7C, NDUFS7, WDR90, RPL21, NOL4, MRPS15, MTF1, CASP2, MAP2K5, POLR2E, EMC7, NCKAP5L, GADD45GIP1, ABTB3, CCND1, RAB7A, WDR89, TFPI, GSPT2, RNF181, BTF3, SLC39A8, TMEM132B,
ARVCF, ERH, THNSL2, UBE2D1, RGPD5, ACAA1, EDC4, NDUFAF6, C1orf56, TRAPPC3, RPL27, EPHB1, ZNF449, ZNF746, PSMA2

Decreased expression (117):
PTPRF, FLRT1, CLPX, PITPNM1, OVGP1, JOSD2, ACAN, RASSF5, DCLRE1A, TYW1B, CLDN23, TOX4, ZNF350, RASA2, HIGD1B, MIXL1, MRPL32, PCSK4, ARFGAP2, MUC1, ARHGAP30, TIFA, ZNF469, POLB, SGCG,
IFI6, LRRC61, LRRC66, LOXL4, LY6K, TRIM72, BNC1, FIMP1, ANO3, SMIM38, SCN4B, EPPIN, CACNB4, NOD2, CSTL1, CAPN14, ELFN2, SUN3, CDH22, RUFY4, LDLRAD2, SDS, CERKL, AMN, TNR,
PAGE4, LRRIQ3, CHRDL2, SPHKAP, TBPL2, PPA2, SECISBP2, TPMT, TRIM2, RTL8A, PADI4, EDRF1, ASB14, AKT1S1, GLMN, POLM, ZNF883, WDR11, VAMP4, MTSS1, FXR2, LRRC27, PLEKHB2, HPS6, DDX41,
PAQR4, ZNF28, WIPI2, GCNA, ZNF721, MCF2L, P4HB, ANP32A, EP300, CMTM7, YEATS2, TRIM5, SPATA13, CSKMT, HIVEP1, GINS1, C3orf49, ENTREP3, ATXN7L1, PPP1R9A, RCOR1, CIART, NOL4L, TMEM42, TCF7L1,
ZCCHC9, ACBD6, PPARG, ZNF614, PITPNA, ZBBX, BTLA, SCARF1, SNCAIP, BRD4, PNPLA8, ZNF397, PSD3, OSBPL7, STK31, ADNP, SCX
